Gene set: CPC014 MCF7 24H-BRD-A26199074-10.0
Species: Homo sapiens
Database: Enrichr library LINCS L1000 Chem Pert
Set type: genes differentially expressed after treatment with a drug or compound
Resource: https://clue.io/

Up-regulated or higher (133):
MVB12B NR0B2 VWA7 CDH3 FAIM PNP INVS CARMIL1 ADH5 SMC1A HBB DCAF10 APEH ZRSR2 CYP2C9 BAHCC1 NPM1 ABCA5 ZNHIT6 UBQLN2 FAM149B1 CBLL1 LAMB1 RNF34 CSF2RA
EDA SMNDC1 PRKAR1B HSD17B11 AMDHD2 IL22RA1 KRT31 CEP76 NOX4 LAP3 GAPDH C11orf71 CDH17 PRKAR1A CDHR1 DDX23 FERRY3 DENND2D ARHGAP28 DNMT3L DNAJC6 ASMTL LMO4 NPM3 ARHGAP35
CACNG4 NIPSNAP1 MIA2 GUF1 PRKAG2 ATP2B1 ARID5B HSPG2 ITGB5 DLEC1 AASS ENSA UCP3 ZWINT EN1 PTK2B CAPN10 CDC14A RADX FOXF1 AKR1C2 PAN2 NABP1 CHD8 ERLIN1
DDX31 ATP6V0E2 ATP11B CYLD PRCP AKR7A2 FSCN1 REEP5 CCL25 CLU C5 IKBKB CHRNG TBC1D1 TRIM13 IPO9 SYK FBXL12 ZNF783 MAP3K7 XPNPEP2 PKP3 ZNHIT3 BHLHE40 CALU
PTPN22 ESR1 DSG2 SPEN CCDC59 APBA1 TAF4 MAP2K2 CACNG5 ARHGAP33 ZP2 ZNF79 JPT2 ZPBP CCR9 MTMR7 AKIRIN2-AS1 HUS1 NCR3 SYNRG SSBP2 ADD3 DGCR11 HOMER2 ZNHIT2
ITGA4 TLCD3A CD40 TFPI H2BC8 ACTG1 CEP68 EDEM3

Down-regulated or lower (69):
- ABHD5 (abhydrolase domain containing 5, lysophosphatidic acid acyltransferase)
- ACTB (actin beta)
- ADAM3A (ADAM metallopeptidase domain 3A (pseudogene))
- ADAM5 (ADAM metallopeptidase domain 5 (pseudogene))
- ADAMTS9 (ADAM metallopeptidase with thrombospondin type 1 motif 9)
- ALDOA (aldolase, fructose-bisphosphate A)
- AMD1 (adenosylmethionine decarboxylase 1)
- ARL1 (ARF like GTPase 1)
- ATP6V1D (ATPase H+ transporting V1 subunit D)
- BABAM2 (BRISC and BRCA1 A complex member 2)
- BCL6 (BCL6 transcription repressor)
- BEX4 (brain expressed X-linked 4)
- BID (BH3 interacting domain death agonist)
- BRD3 (bromodomain containing 3)
- BTBD7 (BTB domain containing 7)
- BZW1 (basic leucine zipper and W2 domains 1)
- CAPN3 (calpain 3)
- CASKIN2 (CASK interacting protein 2)
- CASP7 (caspase 7)
- CCL22 (C-C motif chemokine ligand 22)
- CCR4 (C-C motif chemokine receptor 4)
- CD7 (CD7 molecule)
- CDS2 (CDP-diacylglycerol synthase 2)
- CEP135 (centrosomal protein 135)
- CER1 (cerberus 1, DAN family BMP antagonist)
- CES3 (carboxylesterase 3)
- CHRNE (cholinergic receptor nicotinic epsilon subunit)
- CLEC1B (C-type lectin domain family 1 member B)
- CMPK1 (cytidine/uridine monophosphate kinase 1)
- CNOT4 (CCR4-NOT transcription complex subunit 4)
- CNTLN (centlein)
- COPB2 (coat protein complex I subunit beta 2)
- CPNE3 (copine 3)
- CRYZ (crystallin zeta)
- CYP1A1 (cytochrome P450 family 1 subfamily A member 1)
- DAXX (death domain associated protein)
- DPY19L2P2 (DPY19L2 pseudogene 2)
- DSP (desmoplakin)
- DUSP3 (dual specificity phosphatase 3)
- DUSP4 (dual specificity phosphatase 4)
- EFCAB14 (EF-hand calcium binding domain 14)
- ELK4 (ETS transcription factor ELK4)
- FLAD1 (flavin adenine dinucleotide synthetase 1)
- FLJ11292
- GFI1B (growth factor independent 1B transcriptional repressor)
- GH2 (growth hormone 2)
- GUCY1A2 (guanylate cyclase 1 soluble subunit alpha 2)
- GUK1 (guanylate kinase 1)
- HAND2 (heart and neural crest derivatives expressed 2)
- KIFBP (kinesin family binding protein)
- LBR (lamin B receptor)
- LSR (lipolysis stimulated lipoprotein receptor)
- MAP4K4 (mitogen-activated protein kinase kinase kinase kinase 4)
- NALF2 (NALCN channel auxiliary factor 2)
- NIBAN1 (niban apoptosis regulator 1)
- PHGDH (phosphoglycerate dehydrogenase)
- PSME1 (proteasome activator subunit 1)
- RAB31 (RAB31, member RAS oncogene family)
- SACK1E (scaffolding CK1 anchoring protein E)
- SATB1 (SATB homeobox 1)
- SOCS2 (suppressor of cytokine signaling 2)
- SRC (SRC proto-oncogene, non-receptor tyrosine kinase)
- ST3GAL5 (ST3 beta-galactoside alpha-2,3-sialyltransferase 5)
- STAT5B (signal transducer and activator of transcription 5B)
- STX4 (syntaxin 4)
- TGFBR2 (transforming growth factor beta receptor 2)
- TIMM17B (translocase of inner mitochondrial membrane 17B)
- ZC2HC1C (zinc finger C2HC-type containing 1C)
- ZDHHC6 (zDHHC palmitoyltransferase 6)
